Gene list: Microrna-Inducible Platform Sensors Tools GSE122683 1
Species: Mus musculus
Database: Enrichr library RNAseq Automatic GEO Signatures Mouse
Study: GSE122683
Set type: genes differentially expressed between conditions of a GEO RNA-seq study

Up-regulated or higher (250):
2810025M15Rik, 4930447C04Rik, Acap1, Acbd6, Accsl, Acsbg2, Acsbg3, Acss1, Adgrb1, Adgrd1, Agap1, Ahnak2, Aim2, Ak1, Akap19, Akr1b1, Aldh1b1, Alkbh2, Alpk3, Alpl, Ankrd35, Ano9, Apex1, Apod, Aqp3,
Arhgef10l, Arl14epl, Ascl2, Asrgl1, AU018091, BC055324, Bdh2, Bex4, Bglap3, Ca13, CAAA01093181.2, CAAA01147332.1, Cacna1a, Cacna1h, Calb2, Calm2, Capn5, Cars1, Casz1, Cd1d1, Cd24a, Cd68, Cdc25b, Cdk6, Cfap263,
Cnih4, Coq8a, Cpsf4l, Crb3, Crtac1, Cstpp1, Cth, D1Pas1, Dact2, Dazl, Ddc, Ddx18, Dlgap3, Dnah8, Dner, Dpp6, Dpys, Dpysl3, Dtx1, Dynlt2b, Eddm13, Elovl7, Ephx1, Ephx2, Epor,
Esrrb, Fam110d, Fam25a, Fcgrt, Fetub, Fgf15, Fmc1, Foxn4, Ftl1-ps1, Fxyd6, Gap43, Gas2, Gata2, Gdf1, Gdf15, Gdf3, Gemin4, Gli1, Gm10146, Gm12338, Gm12895, Gm13034, Gm13292, Gm13889, Gm14308,
Gm21854, Gm29013, Gm3752, Gm4294, GM43796, Gpa33, Grik4, Grin2c, Gsta3, Gstp2, Gtsf1l, H2-M5, H2-M6-ps, H2ac12, Hck, Hspb8, Ifitm1, Ifitm3, Inhbb, Inhbe, Iqcg, Ism2, Kcnn1, Kdm5b, Klf2,
Klf3, Kpna2, Krt17, Krt42, Lap3, Lck, Lefty1, Lix1l, Lrrc15, Manba, Mapk8ip2, Mapt, Mcf2, Mef2b, Morc1, Mrpl16, Mrpl21, Mrps14, Mst1, mt-Atp8, Myh14, Napsa, Ndufb11b, Nek2, Nfasc,
Niban1, Nipal3, Nkx6-3, Nmnat3, Npr1, Nrp2, Nsg2, Nusap1, Oas1a, Ooep, Padi2, Padi3, Pam16, Patl2, Pcolce, Pdgfc, Pecam1, Phf11d, Phlda2, Phyhd1, Plaat3, Pmel, Pnldc1, Prdm16, Psen2,
Psmg4, Psph, Pttg1, Ralgps2, Rapsn, Rbmxl2, Rcc2, Rnf17, Snurf, RP23-402O17.1, Rpl10l, Rpl39l, Rpp25, Rps2-ps6, Rps6kc1, Rragb, Rragd, Rsu1, S100a6, Samhd1, Septin1, Serpinb6c, Spp1, Shisa2, Slc1a6,
Slc25a33, Slc28a1, Smyd3, Snta1, Sod2, Sohlh2, Sox13, Sox15, Sox2, Spats1, Sqstm1, Srrm4, St3gal3, Stat6, Stc2, Stk31, Stmn2, Styxl2, Sult6b1, Syt4, Tagln3, Tcl1, Tdrp, Tex19.1, Tfap2c,
Tfcp2l1, Tgm1, Tgm2, Tmem102, Tmem9, Trf, Trh, Trim63, Trpm1, Tst, Ttn, Tubb2a, Tubb2b, Tubb3, Ubap1l, Ubd, Ube2c, Uchl1, Usp2, Vat1, Vcan, Vwf, Wfdc2, Zfp870, Znhit6

Down-regulated or lower (250):
Dap, Frmpd1, Igf1, Gm8203, Amn, Flnb, F2r, Foxq1, Lhfpl2, Sec61a1, Fkbp9, Hnf1b, Nostrin, Prxl2a, Fhl1, Surf4, Il33, Slc44a3, Pxdn, Gm15429, Tpm4, Rassf8, Slc2a3, Clcn5, Tns4,
Adgra2, Mfsd12, Zyx, Nrn1, Ihh, Cubn, App, Pdlim4, Atp6v0a1, Zfp9, Ckap4, Podxl, Pam16l, Amotl2, Tmem150a, Emp2, Bmp6, Timp2, Pros1, Smarca2, Gnas, Serping1, Phldb2, Pdgfra, Loxl2,
Arhgef5, Ccser1, Dusp4, Plaur, Xbp1, GM20425, Enpep, Gas6, Glipr1, Bend5, Lgmn, Ube2l6, Plscr1, Ccn1, Ano10, Lrp2, Arhgap6, Tfec, P4hb, Epha2, Gsn, Fbl-ps2, Rhpn1, Clic6, Eps8,
Hopx, Crim1, Nrg1, Ccnd2, Scube2, Dok2, Dennd5b, Qsox1, Lama1, Spink1, Ctsc, Slc34a2, Hspg2, Anxa5, Wnk2, Dgkk, Plxna1, Gata4, Gm28661, Klhl2, Pla2g12b, Timp3, Habp2, Klf6, Tfpi,
Tpcn1, Dab2, Myo5b, Slc39a8, B4galt6, Susd2, Gfpt1, Chn2, Amot, Gas2l1, Anxa4, Kirrel1, Lrrc8c, Slco2a1, Myo6, Rhox5, Col4a1, Sox17, Hkdc1, Rpn1, Hs3st1, Atn1, P3h2, Ppfibp1, Lamc1,
Ubash3b, Nherf4, Fam114a1, Fam151a, Rab11fip5, Clu, Copg1, Klb, Slc38a6, Txndc5, Itm2b, Hip1, Runx1, Gata6, Bmper, Nphs1, Ctsh, Ggta1, Col27a1, F3, Hoxa10, Krt8, Sh3tc2, Col4a2, Serpine2,
Bgn, Furin, Sox7, Stra6, Tcf23, P4ha1, Sparc, Cdr2, Dkk1, Islr2, Psenen-ps, B4galt1, Cyp4f14, Egflam, Nedd9, Htra1, Edem1, Ghr, Hoxa11, Myo7a, Ugt2b34, Gcnt1, Jun, Lrpap1, Creb3l2,
Tgoln1, Shisa3, Retreg1, Npl, Lamb1, Sptb, Plod2, Noct, Gtf2a1l, Rnf181, Tmem144, P4ha2, Pwwp2b, Fgf10, Clic5, Tuft1, Ankrd1, Ccn2, Fgfr2, Dram1, Aqp8, Adgrg6, Cdh5, Plbd1, Susd6,
Peg10, Plpp5, Tia1, Pth1r, Esam, Pgm1, Stx7, Peg3, Ankrd33b, Slc13a5, Tinagl1, Fgl1, Cemip, Parva, Gpx3, Lrrk1, Cobll1, Mttp, Nxf7, Srgn, Gja1, Ca2, Phactr1, Pde3a, Serpinh1,
Ctsl, Vnn1, Adora1, Nynrin, Stard8, Adamts9, Krabd3, Ggcx, Krt18, Gask1b, Sfi1, Plat, Ca4, Gpat3, Gdpd5, Me1, Glipr2, Fosb, Patj, Slc7a6, Snai1, GM20388, Flrt3, Tspan9, Sfmbt2
